Organism: Homo sapiens
Source: Enrichr library LINCS L1000 Chem Pert
Set type: genes differentially expressed after treatment with a drug or compound
Resource: https://clue.io/

Up-regulated or higher (16):
ABCA1, ADRA1A, AKT1, ASB4, ASXL2, ATP6V1E1, BLVRA, CDKN2D, CENPM, DNASE1L1, DPF2, FKBP1A, GAS2, GNG11, HADHA, TRMT5

Down-regulated or lower (11):
ABCA5, ABCA6, ALDH7A1, CHCHD7, CLCNKB, CYP1A2, FERMT2, LINC03124, NFIB, RASA1, TUBB6

Gene list: CPC002 PC3 24H-isotretinoin-10.0
